# CRCGN015_MCF10A.WT.HP_24H:B04

Organism: Homo sapiens
Source: Harmonizome dataset Carcinogenome Chemical Perturbation Carcinogenicity Signatures
Set type: small molecule perturbation
Association: gene-small molecule perturbation associations by differential expression of gene following small molecule perturbation
Measurement: gene expression by L1000 assay

DMSO perturbation at 24 h in MCF10A.WT.HP (Carcinogenome)

Increased expression (112):
TBX2, CIAO3, E2F2, CHMP6, SYNE2, LAGE3, MAMLD1, RELB, FGFR4, CCDC92, ZNF589, GRIK3, RORB, LUC7L, OCM2, FGF16, GRAPL, EXTL1, CRISP1, EPHA5, SMYD5, TAS2R13, COL11A1, IFNA7, FSHR,
DEFB126, TAS2R3, ALDH5A1, ADAM7, SPINT4, USP27X, CBX2, BMP3, MYH13, CNMD, OR1D4, CAMK4, EDDM3B, SLC66A2, RRH, PGAP6, DUSP21, BTNL2, ZBED1, KRT36, TIAM1, IFNA21, PRDM5, ELSPBP1, DLX6,
SLC9A3, WDR4, PMAIP1, CCDC177, NKX6-1, MED22, AGTR2, H1-1, SPRYD7, RFX4, CRHR2, KCNJ13, PLA2G2F, MMP26, PCDHGA1, SPATA31A3, SMARCB1, RUFY1, FAAP24, OR5I1, CDON, KIF26B, TAF6L, GTF3C5, AFF2,
TBCEL, NRBP1, ZNF507, HROB, CACNG2, MLLT1, POU6F2, EDDM3A, GPR3, IFNW1, ZNF37A, EHMT1, MEP1A, PHF13, OR1A1, HNF4G, BMP15, LSAMP, RCVRN, KCNQ4, SLC2A4, RAPSN, LIPC, UGDH, PRKG1,
CCL16, CCDC33, RAB40C, GABRA3, RASL10A, KRTAP2-3, TREML2, SATB1, ANP32D, KMT2D, OR11A1, EPB41L5

Decreased expression (22):
MSN DHRS7 PCCB FABP5 CD81 TNIP1 CD44 BAG3 TARBP1 LYPLA1 CYCS TUBA4A C2CD5 GOLT1B COX8A CAB39 INTS13 EIF5 TIMP1 SDCBP SCYL3 ARF4
